Organism: Homo sapiens
Source: Harmonizome dataset NIBR DRUG-seq U2OS MoA Box Gene Expression Profiles
Set type: drug perturbation
Association: gene-drug perturbation associations by differential expression of gene following drug perturbation
Measurement: gene expression by RNA-seq

Increased expression (162):
LGALS1, BUD31, RPS5, RPL18A, RPS14, RPL35, RPL8, RPS19, RPL18, MRPL41, UBB, NDUFA11, NDUFB7, UBC, UPP1, RPS3, C19orf33, CENPX, RPL36, CCDC85B, FES, COX8A, RPS9, C12orf57, RPL30,
NDUFS6, RPL28, PRDX5, HMGA1, BCL7C, NENF, NDUFA13, PPDPF, PSMC3, MZT2B, S100A6, GUK1, MICALL1, NNMT, POLR2E, VEGFB, DGCR6L, NME1-NME2, PSMB6, PITX1, KRT17, ATP5F1D, TIMM13, TIMP1, SNRPB,
COX5B, PHPT1, OAZ1, S100A2, YIF1A, SELENOM, SSNA1, RPL15, EIF4EBP1, UXT, NDUFAF8, RPS2, TMEM258, GPX4, NDUFA3, TMEM205, CISD3, SCAND1, NDUFB11, PAFAH1B3, EGFL7, LSM7, LY6E, RPL13A, MRPL13,
SDF2L1, AURKAIP1, RPS26, DPM3, CDC20, PTGES2, GAPDH, GADD45GIP1, MAD2L2, EDF1, GPX1, DCXR, UQCR11, S100A9, FTL, SRMS, AP2S1, FIBCD1, LMNA, TMEM238, GSDMD, ECI1, SSR4, MRPL30, CCDC142,
ARFGAP1, LAMTOR4, FAU, RPS15, ZNHIT1, RPL29, LAGE3, CAPNS1, DDTL, MCRIP1, RUVBL2, CD81, RPS10, BLOC1S1, SERF2, PPIE, PTRHD1, NDUFS7, METTL26, MRPL55, RANGAP1, RPL37A, TSPAN4, NDUFA2, TNFRSF12A,
JPT1, TIMM17B, CENPM, RPSA, PFN1, ZNRD2, FSTL3, BLVRB, PTOV1, ASL, SNX8, TOMM40, TIMM10, POLR2J, RABAC1, RABEP2, RPS18, ZNF593, PSMA7, ACTR1A, C1orf122, MRPS34, SDC4, GIT1, GRINA,
GSTP1, HSD17B10, CCNI, MRPL52, BAX, HSPB1, FBXW5, MLF2, CHCHD5, GALK1, KRT18, C1orf53

Decreased expression (29):
NKAPD1, ZNHIT6, PSMD10, MRPL11, GEN1, TENT4A, SMARCA5, TMOD3, SRSF2, CAPN2, MTO1, NFKBIA, TRIM33, RPS27L, VMP1, DDX20, CALM2, NBPF15, PPA1, ZNF516, BARD1, CHEK2, SEC23IP, FBXO22, GLYAT,
CKAP2, ORC6, MORF4L1, SRR

Gene list: BB-86-BE39_0.01uM
Dose=0.01uM, Colchicine, Tubulin Polymerase Inhibitors targeting TUBA4A, TUBB2A, TUBA1A, TUBA1B, TUBB3, TUBB4A, TUBB4B, TUBB1, TUBB6, TUBA1C, TUBA3E, TUBA3D, TUBB, TUBB8, TUBB2B, TUBA3C, TUBG1, TUBG2, TUBD1, TUBA8 (Novartis, 6167)
Link: https://pubchem.ncbi.nlm.nih.gov/compound/6167
